Organism: Homo sapiens
Source: CM4AI KOLF21J CRISPRi Gene Perturbation Atlas, Harmonizome

Up-regulated genes (245):
A3GALT2, ADAD1, ADAM2, ADAMTSL3, AGO2, ALDOB, ALG1, ANGPT2, ANKRD30B, APLNR, APOBEC3A, ARHGEF3, ARRB2, ARSF, AURKB, BRD1, C17orf113, C1orf162, C6orf89, CABP4, CASQ2, CCDC144A, CCK, CCNI2, CCR4,
CCSAP, CD14, CD177, CD300LF, CDX2, CEACAM20, CELF6, CFAP65, CFAP97D2, CFHR5, CHADL, CHAT, CHCHD3, CHIT1, CLDN16, CLDN22, CLIC5, CMTM2, COL11A2, CSNK2A2IP, CYP20A1, CYP27B1, DENND2A, DHH, DHRS9,
DHX57, DIO3, DNAAF6, DNAAF8, DNAJB13, DPY19L4, DUOXA1, DYNLRB2, EBI3, ECM1, EGFR, EPN2, ERVV-1, FAM237A, FAM43B, FCGR3B, FCN1, FER1L6, FERRY3, FGF7, FHL5, FICD, FOXJ1, FPR2, FREM1,
G6PC1, GAS2L2, GBP6, GIMAP4, GJA9, GJB4, GORAB, GPATCH11, GPR26, GPR62, GRAPL, GREM1, GRID1, GRID2, GUCD1, HBA1, HBA2, HES3, HMGCLL1, HSF1, HSPB9, IGF2BP3, IGFALS, IL25, IL40,
IL4R, INSM1, ITGAM, ITGB2, ITK, JPT2, KCNA2, KCNT1, KCNV1, KHK, KLK4, KXD1, LGALS2, LGALS4, LGSN, LOC124904942, LOC124906892, LRRC20, LRRC61, LRRIQ3, LY6K, MAGEB2, MAPK13, MAPKAP1, MISP,
MLC1, MORC1, MORC4, MR1, MRPS9, MS4A12, MTARC1, MYO7B, NANOGNB, NCAM2, NCF2, NDC80, NECTIN4, NIM1K, NKIRAS1, NKX2-2, NLRP14, NOMO3, NPPB, NXPE2, OOSP1, OPRL1, OPRM1, OR13C4, OR7A17,
OR8G5, PAX5, PCDHA3, PCDHB10, PCDHGA12, PCDHGA9, PCP4L1, PDK4, PGAM4, PGM5, PHOSPHO1, PIEZO2, PIK3R6, POTEJ, PRICKLE4, PRM1, PRODH2, PROX2, PRSS38, PSAP, PSMA8, PTP4A1, PTPRC, R3HDML, RELL2,
RGPD3, RIIAD1, RNASE6, RNF224, ROBO4, RRP8, SEPTIN14, SEPTIN8, SERPINA10, SERPINC1, SH2D1B, SLC16A11, SLC22A24, SLC25A24, SLC26A1, SLC6A1, SLC6A18, SLC9C2, SMCO4, SMIM35, SMPX, SNX9, SPATA4, SPATA46, SPMIP9,
SRL, SSMEM1, SSTR4, SULT1A2, SUN3, SUV39H1, SYNPO2, SYTL3, TACR3, TAF5L, TARP, TEX13C, TEX264, TGM5, THOC1, TINAG, TNFRSF9, TOX2, TRIM38, TRPC5OS, UBE2L5, UBE2U, UCN, UGT2B4, UGT2B7,
USH1C, USP29, UTS2, VILL, VNN1, VNN2, VWA8, WFDC10A, WNT16, XK, ZNF175, ZNF212, ZNF333, ZNF366, ZNF425, ZNF441, ZNF445, ZNF575, ZNF655, ZNF835

Silenced gene: GNMT
